CPC018 SKB 24H-BRD-A40431293-10.0
Homo sapiens, Enrichr library LINCS L1000 Chem Pert

Set type: genes differentially expressed after treatment with a drug or compound
Resource: https://clue.io/

Up-regulated or higher (58):
ABCA1, ABHD4, ACTG1, AHSA1, AKR1B1, ALG8, APOBEC3G, ARHGAP28, ASPN, ATG4B, ATOSB, BSPRY, CACNA1D, CALM3, CALY, CAPN11, CCL25, CCND1, CD4, CD84, CDK16, CENPC, CHMP4A, CHMP6, CRTAP,
CUL9, DDX19A, DICER1, DVL1, ELAC2, EML3, EPOR, FKBP14, FNBP1, FSCN1, GOLGA2, GYG2, HSP90B1, HSPH1, IGHM, KLHL21, LYRM1, MELK, NQO2, NR4A2, NREP, NUSAP1, PHGDH, PKIG, PSG1,
PTK2B, PTMA, RTN3, SHTN1, SMG7-AS1, UBE2C, UBE3B, ZNF586

Down-regulated or lower (136):
ABCF3, ABHD2, ABHD5, ACAA2, ACO2, ADAM17, ADM, ADO, AFF1, AGXT, AKT1, ALAS1, ALDH4A1, ANGEL2, APRT, AQP4, ARHGAP11A, ARTN, ASAP3, ASGR1, ATG4A, ATP8A1, AVEN, BCLAF1, BLCAP,
BTBD3, C2, CACNB1, CAPN10, CASKIN2, CCDC81, CCDC91, CCNC, CCND2, CD3E, CD47, CD7, CDC14A, CDH2, CDH6, CDKN2D, CEP85, CHD8, CHIC2, CHML, CHRNA4, CHRNG, CIB2, CLN3, CMA1,
CMPK1, CNOT3, CNOT7, CNOT8, COPZ1, CPNE3, CPNE6, CRY2, CSGALNACT2, CSNK2A1, CSPG4, DCAF6, DCK, DDAH1, DECR2, DHRS12, DIAPH2-AS1, DNAH3, DNAJC22, DNAJC6, DNTTIP2, DTX2, EEF1D, EHMT1, EIF1AX,
EIF3M, ELP5, ERBB2, ERG, FAM182B, FH, FN3K, GNG13, GPR88, GZMK, H4C4, HAT1, HES2, HLA-DMA, HOXC10, IFI44L, IFT122, IKBKB, IKBKE, ITGAE, KCNJ16, KIFBP, KLHL20, LINC00574, LINC01565,
MRPS16, NAV2, NFATC4, NPAS1, NPHS2, NRIP1, NRSN2, NRTN, NRXN3, NUP133, P2RY14, PCCB, PIGB, PLXND1, POP4, PTGDR, RAB27A, RRN3, SGF29, SHC1, SKP1, SRC, STK10, SUGCT, TARBP1,
TRAM1, TUBB6, WSB1, ZMIZ1, ZMYM2, ZNF783, ZNF79, ZNF83, ZNHIT2, ZNHIT3, ZNHIT6
